Organism: Homo sapiens
Source: Enrichr library LINCS L1000 Chem Pert
Set type: genes differentially expressed after treatment with a drug or compound
Resource: https://clue.io/

Up-regulated or higher (89):
- ABCA5 (ATP binding cassette subfamily A member 5)
- ABCA6 (ATP binding cassette subfamily A member 6)
- ACTG1 (actin gamma 1)
- ADCYAP1 (adenylate cyclase activating polypeptide 1)
- ADH5 (alcohol dehydrogenase 5 (class III), chi polypeptide)
- ANKMY1 (ankyrin repeat and MYND domain containing 1)
- AP1M2 (adaptor related protein complex 1 subunit mu 2)
- APMAP (adipocyte plasma membrane associated protein)
- APOE (apolipoprotein E)
- ARHGEF15 (Rho guanine nucleotide exchange factor 15)
- ARPC2 (actin related protein 2/3 complex subunit 2)
- ATG9A (autophagy related 9A)
- ATP11A (ATPase phospholipid transporting 11A)
- ATP2B1 (ATPase plasma membrane Ca2+ transporting 1)
- ATP2C1 (ATPase secretory pathway Ca2+ transporting 1)
- ATXN2L (ataxin 2 like)
- AZIN1 (antizyme inhibitor 1)
- BAIAP2 (BAR/IMD domain containing adaptor protein 2)
- BCL6 (BCL6 transcription repressor)
- C1QA (complement C1q A chain)
- C1QB (complement C1q B chain)
- CACNG4 (calcium voltage-gated channel auxiliary subunit gamma 4)
- CACNG5 (calcium voltage-gated channel auxiliary subunit gamma 5)
- CALM1 (calmodulin 1)
- CAMK1D (calcium/calmodulin dependent protein kinase ID)
- CAMK1G (calcium/calmodulin dependent protein kinase IG)
- CARMIL1 (capping protein regulator and myosin 1 linker 1)
- CBX3 (chromobox 3)
- CCDC106 (coiled-coil domain containing 106)
- CCR2 (C-C motif chemokine receptor 2)
- CCR9 (C-C motif chemokine receptor 9)
- CDC40 (cell division cycle 40)
- CENPS (centromere protein S)
- CEP72 (centrosomal protein 72)
- CEP85 (centrosomal protein 85)
- CERS4 (ceramide synthase 4)
- CFH (complement factor H)
- CHMP1B (charged multivesicular body protein 1B)
- CHRNG (cholinergic receptor nicotinic gamma subunit)
- CLDN7 (claudin 7)
- CLN8 (CLN8 transmembrane ER and ERGIC protein)
- CNPY2 (canopy FGF signaling regulator 2)
- COL1A1 (collagen type I alpha 1 chain)
- CREB3L1 (cAMP responsive element binding protein 3 like 1)
- CTBP2 (C-terminal binding protein 2)
- DCTD (dCMP deaminase)
- DHRS7 (dehydrogenase/reductase 7)
- DNAI2 (dynein axonemal intermediate chain 2)
- DPM2 (dolichyl-phosphate mannosyltransferase subunit 2, regulatory)
- DYNLT1 (dynein light chain Tctex-type 1)
- EMSY (EMSY transcriptional repressor, BRCA2 interacting)
- EPHA3 (EPH receptor A3)
- EPS8L1 (EPS8 signaling adaptor L1)
- FAM149B1 (family with sequence similarity 149 member B1)
- FAM153A (family with sequence similarity 153 member A)
- FOXC2 (forkhead box C2)
- FSTL3 (follistatin like 3)
- FZD1 (frizzled class receptor 1)
- GATA1 (GATA binding protein 1)
- GBX2 (gastrulation brain homeobox 2)
- GYPA (glycophorin A (MNS blood group))
- HKDC1 (hexokinase domain containing 1)
- HLA-DRA (major histocompatibility complex, class II, DR alpha)
- HLF (HLF transcription factor, PAR bZIP family member)
- HLTF (helicase like transcription factor)
- HMX1 (H6 family homeobox 1)
- IDUA (alpha-L-iduronidase)
- JPT2 (Jupiter microtubule associated homolog 2)
- KIF2C (kinesin family member 2C)
- LDLRAD4 (low density lipoprotein receptor class A domain containing 4)
- LILRB3 (leukocyte immunoglobulin like receptor B3)
- NALF1 (NALCN channel auxiliary factor 1)
- NFATC3 (nuclear factor of activated T cells 3)
- NUDT21 (nudix hydrolase 21)
- OR2B2 (olfactory receptor family 2 subfamily B member 2)
- PPARG (peroxisome proliferator activated receptor gamma)
- RAD51C (RAD51 paralog C)
- RAP1GAP (RAP1 GTPase activating protein)
- REEP5 (receptor accessory protein 5)
- RUVBL1 (RuvB like AAA ATPase 1)
- SH3BP5 (SH3 domain binding protein 5)
- SMC1A (structural maintenance of chromosomes 1A)
- SORBS3 (sorbin and SH3 domain containing 3)
- SPAG7 (sperm associated antigen 7)
- STUM (stum, mechanosensory transduction mediator homolog)
- SYK (spleen associated tyrosine kinase)
- TMEM230 (transmembrane protein 230)
- TSC22D3 (TSC22 domain family member 3)
- VAV3 (vav guanine nucleotide exchange factor 3)

Down-regulated or lower (14):
ARF1 CHRNA2 TEAD3 ADI1 AOAH DPF2 TRIB3 MAGI1 FASTKD1 NRIP3 NQO2 NPEPL1 ACAA2 ARFGAP1

Set: CPC006 HT29 6H-ingenol 3, 20-dibenzoate-10.0
